Gene set: MGS701 Murine age10wk quad AMPK agonist v vehicle GSE11805
Species: Mus musculus
Database: Enrichr library SysMyo Muscle Gene Sets
Study: GSE11805
Set type: genes differentially expressed in disease samples or models against controls
Resource: http://sys-myo.rhcloud.com/

Up-regulated or higher (28):
Arrdc3, Crygd, Fam107a, Fam117b, Fkbp5, Foxo1, Gm27230, Gmfg-ps, Klf13, Lpin1, Lrrc2, Map3k6, Mn1, Mt1, Npc1, Nudt18, Plin3, Plin4, Prelp, Psg23, Rilpl1, Sema4c, Slc43a3, Sult1a1, Tacc2,
Tfcp2l1, Wbp1l, Zfp385a
